# Propyleneimine

Organism: Homo sapiens
Source: Enrichr library LINCS L1000 Chem Pert Consensus Sigs
Set type: genes differentially expressed after treatment with a drug or compound
Resource: https://maayanlab.cloud/sigcom-lincs/#/Download

Up-regulated or higher (245):
ASS1, LGALS3BP, EIF1AY, PSMD4, TLR2, CHN1, USP7, ABCC4, EMX2, TRMT112, SPON1, SLPI, MS4A3, CREBBP, MSLN, TPSAB1, TMEM255A, TMEM176B, FLRT3, NPAS3, SCD, PID1, PI3, DHCR24, SUSD6,
RGCC, QPRT, LPCAT1, TYW2, ASRGL1, TXNIP, GREM1, ASXL2, UGCG, GZMA, TENT5A, MAFB, GPD1L, AIFM1, EIF4A3, PKM, UTP14A, RNASE1, GATM, LDLRAD4, CCL2, VAPB, IL10RA, NIPA2, RNF167,
PAK1, WNT5A, MNDA, CSNK1A1, CDC42EP3, IFI44L, MEIS1, KLF5, C1QA, AQP3, BRD2, ELL2, CLEC10A, PTDSS1, NSDHL, SFTPD, FIS1, MXI1, RAD23A, FBLN5, SOX17, ID4, SLC24A3, TRHDE, ABCG2,
LYPD1, DERL1, IRS2, CLGN, SLCO2B1, KIF14, P2RY14, ESR1, GAD1, EMP2, SLC1A3, TPSB2, TYROBP, FRZB, TNC, DIRAS2, DES, CHI3L1, GDE1, AMMECR1, MMP12, IGFBP2, CFB, NEO1, TARP,
ODC1, ARL4A, FAM107A, ATP1A1, EPHX1, ARHGEF3, RAP2C, PTN, BTG1, CDH2, M6PR, CEBPB, STIP1, TFRC, HSPB8, PCP4, CRKL, TATDN2, CXCL10, AMDHD2, MAMLD1, CD69, IGFBP5, MECOM, SLC26A2,
KRT5, DAXX, ADO, GLUL, PRTN3, P2RX5, EBAG9, FOXF1, CPA3, SPP1, RAI2, SLC25A14, ARAP2, IDO1, RBM34, TGFBR2, CCL8, TUBA4A, TSC22D1, SERPINE2, SNX10, CA2, C3, CYP4B1, XK,
NCAM1, MED21, KRT6B, PLAT, MS4A4A, ST3GAL5, FOLR1, KRT10, ITGAE, FBXO9, SERPINA1, OSBPL10, SCGB1A1, MSRB1, LEF1, FGF13, BEX3, TXNRD1, SKP2, C1QB, PTGDS, GPNMB, SLC2A5, ATP5MC1, CCDC6,
CDH3, GYG1, PELO, KCNN3, XCL1, HPGD, RBP1, IFIT1, CDH1, STOM, HP, TFEC, FGL2, KDM5D, AQP1, EIF4G1, TMOD1, SPAG4, BBOX1, NR2F2, PFKP, DDX3Y, PEA15, HMOX1, S100A9,
CPVL, CCL4, CXCL11, PODXL, GGH, DYNLRB1, CTSG, STC1, RPS4Y1, ID1, DNAJA1, KIF5B, GPM6A, C1R, SORD, LAPTM4B, EDNRB, WT1, FCER1G, ARG1, PSTPIP2, RESF1, APOBEC3G, ID2, CP,
NLGN4X, SLC30A1, TGM2, HLA-DQB1, DNAJA3, GMPR, SERPINB4, WFDC2, LRIG1, TNS1, THAP11, HSPA8, OXTR, GRIA2, ME1, RBPJ, TCF21, TBL1X, SAMSN1, AKR1C3

Down-regulated or lower (245):
ABCA2, ABCA8, ABHD17A, ABLIM1, ACAA1, ACAA2, ACADM, ACTA2, ADA, ADAM12, ADD3, ADGRG6, ADGRL2, ADIPOQ, ADM, AKR7A3, ALDH1A3, ALDH2, ANXA3, ARFGAP3, ARHGAP32, ARHGDIB, ARHGEF40, ARMCX1, ARMCX2,
ASPN, ATF3, ATP2A3, ATP8B1, BCL3, BPHL, BUB3, CAMK2N1, CASD1, CCN1, CCN2, CCP110, CD34, CDO1, CEACAM5, CEMIP, CILP, COL10A1, COL5A1, COL5A2, COLEC12, COX7A1, CRABP1, CRELD2, CRIP1,
CRYBG1, CRYBG3, CTNND1, CXCL5, CXCL8, CYP1A1, CYP1A2, DAPK1, DEPP1, DHDDS, DHRS3, DICER1, DLK1, DMD, DNTT, DPYSL3, DUOX2, ECM1, EFEMP1, EFNA1, EMP1, ENPP1, EPB41L4B, EPS8L2, ERAP1,
F2R, F2RL1, F5, FABP4, FBN1, FEZ1, FLNB, FNBP1L, FPGS, FRMD4B, FSCN1, FST, FSTL1, GALNT1, GJA1, GMDS, GNE, GOLM1, GPX1, GPX2, GPX4, GRB10, GSDME, GSPT2, GSTZ1,
HAUS2, HEBP2, HMG20B, HNRNPL, ICAM2, IGF2BP3, IGFBP6, IKBKE, IL32, INA, INSM1, IRF6, ISYNA1, ITGA10, ITGA5, ITGAV, JUP, KCTD12, KDELR3, KIF13B, KLHL3, KLK1, KRT20, KRT23, LAMA4,
LAMB1, LEFTY1, LGALS4, LIMA1, LIMCH1, LIN28A, LOXL2, LRRC15, LYZ, MAL, MAP4K4, MARCKSL1, MAST2, MB, ME3, MEOX2, MFAP2, MICAL1, MMD, MN1, MPDZ, MT1H, MTUS1, MXRA8, MYB,
MYBPC1, MYO6, NAT1, NID2, NINL, NPR3, NR1D2, NT5E, NTS, PACSIN2, PAPSS2, PCNA, PDE1A, PDGFRL, PFKL, PHYH, PIP, PLAAT3, PLIN1, PLIN3, PLS3, PLSCR3, PLXNB2, PMM2, POSTN,
PPFIBP2, PRKACB, PRKCH, PROM1, PSD3, PXDN, RAP1GAP2, RBM3, RBP4, RBPMS, RCN1, RCN3, RELB, RELN, RFNG, RHOB, RHOBTB3, RPS5, RPS6KA2, SCGB2A2, SDC2, SEC23A, SF3A2, SH3BGRL3, SH3GLB1,
SH3TC1, SHTN1, SMAGP, SMARCA1, SMC1A, SNX7, SORBS3, SPARC, SPHK1, SPIB, SPINK2, SPOCK1, SRPX, SRPX2, ST18, STK39, STXBP2, TBC1D9, TCEAL9, TCF7, TCIRG1, TF, TFF1, TFPI2, THBS1,
THBS2, THBS4, TJP2, TKTL1, TNFSF4, TPM2, TPM4, TSPAN1, TSPO, TTC39A, TUBB2A, TUBB2B, TUBB6, TXNDC9, VCAN, VTCN1, WASHC4, ZBTB20, ZNF264, ZSCAN18
